RBM22 (DataSet_02_168)
Homo sapiens, KnockTF

Method: differential expression after knockdown or knockout of a transcription factor or cofactor; direction is not given

Most changed genes, in the source's order (500):
MIA IL11 HMGA2 MYO1A ITGA3 CNTN5 ADAMTS10 KIF19 UBASH3B PAPPA2 SPOCK1 SERPINB2 RRAGD BDH1 PCNX2 FGD2 TRAF3IP3 CCL2 PLEK DAGLA MYO1H LIF PPP2R2C ERMN TDRD9
RPH3A TSHZ3 GHRL ARC MYLK2 SLC4A10 SH3D19 SUSD4 USHBP1 LIMCH1 SEMA3C PLEKHA6 MN1 PAPOLB DNAI1 ATP9A IL33 DUOX2 DPYS KLKB1 OR51E2 PCDHGB5 MMP23B RASGRF1 PROX1
MASP1 HPGDS GPR4 ZNF793 SACK1E CPA5 GRAMD2A CITED4 C17orf107 CPE ALDH1L1 NEU4 IQCN DUOXA1 FLVCR2 TRIM72 H2AC12 ZNHIT2 LPAR6 NRXN2 PPP4R4 CHST5 NCAM1 DISC1 CSPG4
PRAM1 KCNMB4 ARK2C XIRP1 MUC20 TTC39C LAMA3 TPO TUBA3D ITGAX DHRS9 PRTG ABCA9 GATA5 RAB36 SLC6A4 VASN CYP2E1 PHF21B GCKR MT1H ADAT3 ARAP2 BCHE PLA2G4A
NECTIN4 LPP PKD1L1 SLC45A2 CACNB4 THSD4 TRIM73 EGR3 LOC645434 LOC100128398 ULK2 NECTIN1 EGR2 ATP10D SLCO6A1 VGF ZNF408 FER1L4 RSPH6A IL1RN SPARCL1 SERPINE1 RPGRIP1 SLC6A19 FBXO32
MEIS3 ITGAL LAMB4 KLF12 A1CF EPS8 DISP1 CXADR SLC22A13 GREM2 KIAA1671 SYCP3 PRKN WWTR1 CEBPE FZD9 SCN5A PRR7 CLCA1 HMCN1 SYS1-DBNDD2 CP NTSR1 ANK2 LRRC2
MOBP GPR156 HRH1 RASL11A DRD4 GPAT2 CATSPERB CCDC85B BATF DDX43 WFS1 CFAP184 DOK2 CTSE ARL4D LRP2 SLC2A10 FOSL2 PHLDA1 ZNF534 APC2 OPRD1 UCN2 IFIT5 SLC18A2
VGLL3 FLJ12825 SCARNA2 PRKCE ZNF382 FBLIM1 FES TXNDC2 MPO ABCC6 SGCB NKX3-1 GPR183 SASH3 MICAL2 SLC9A7 SLC1A2 C1orf21 VRTN GRIN2C MAP4K1 GPC1 TULP1 GNLY GNAL
NTN5 B3GNT3 LEMD1 TMEM51 ZNF682 STC1 BRSK2 ROPN1L IL33R CALCRL IGSF9 FRMD4B IGFBP5 PRKCG CDH15 ZMYND15 FNDC7 DOCK5 RGPD3 SLFN13 SLC25A34 ADCY1 CXCL10 RNASE6 ADIPOQ
KCNH8 IL17REL SBSN H1-0 CT47B1 LOC440028 DRC3 JUNB TPD52 MYH3 ZNF628 SP5 TNNC1 GNMT MAP1LC3A ACTA1 RBMS1 CAMK2N2 MYRIP LRRN4CL ZNF296 GATA6 MMEL1 LOC100294362 ETV2
TRIM61 LOC401127 FOSL1 PLA2G4C PLPP5 PTAFR ISL1 HES2 LCT SEC16B PGLYRP4 SCARA5 KSR2 IER5L CCDC144BP PLB1 AMH LMCD1 PDCD1 GNAT2 KIF17 LY6G6C KRT79 FOS SYT1
CALD1 LEFTY2 TTC23L BICDL1 B4GALT6 GGN CSF1 EPHA2 NSG2 MMP1 CD274 MAGEA11 RTN4R MFAP3L CD7 KLF4 SLC22A17 ARID5B PRR22 NR4A1 CACNA1G MASP2 VCAN SLC4A8 IGSF9B
HAL JPH4 TEKT2 DSP CRISPLD2 SPOCK2 SLC16A6 UNC5A MMP24 PTPRE TRPM1 EMX1 CYP27A1 RNF113B TMEM63C SPSB1 SLC9A4 RP1L1 SRPK3 ARHGAP30 CLCN1 ADAMTSL2 VENTXP1 C1QTNF12 EGR1
FGFR1 TMEM125 TFPI2 KLRK1 ZDHHC11 ASB16 TNFRSF9 TRIM67 FGF22 JCHAIN DUSP15 PRAG1 SH3RF2 MGAT5B PCDHGA9 MBLAC1 TBC1D10C PTPRN TINAGL1 MOGAT3 TANC1 ABCC3 TNS4 UBTD1 VWCE
RHOB TNFRSF11A PLEKHG5 IL2RB ZNF516 ESPN HTR7P1 ARMH1 ISG20 HBA2 LTA SNORA74A PODNL1 KRT13 NEURL2 REN GBGT1 SLAMF7 ADA2 ATP8B4 RND3 NACAD FZD6 CDYL2 TBC1D16
NKPD1 UNC5C C11orf96 LOC153910 JOSD2 TMEM86A LRRC24 THAP10 SNORA40 KCNJ14 BCAR1 PSORS1C1 STRA6 ZBTB20 RASGEF1B CYP11A1 TAC1 OLFM3 POLN PRSS23 LRRC43 JAML WDR88 IRS1 TMEM106A
ZFP2 CAMKV HMX3 TEDC1 PTPRM H2AC19 SPACDR TMEM88 CMTM1 ASB9 CDC42EP2 KCTD19 NPR3 SYNPO2L SEMA3E TBC1D29P PHLDA2 RAB15 ADPRHL1 ACE S1PR3 ENC1 ITGA10 FRMD3 ASCL1
EML5 ZNF568 ANKRD44 SLC38A3 CCRL2 CIDEB ZNF653 ETS1 CDKN1A CD79A H2AC15 SPATA2L ULK4 VAMP5 EPDR1 BIK KCNK15 MYRF-AS1 LRFN3 MIP TNS3 MMRN1 FBN3 NKD2 PDLIM3
AFAP1L1 WDR64 ABTB2 TUB SGSM1 TM4SF1 HTRA3 CD34 RIMKLA B3GNT8 ARMCX4 MYH6 GJC2 RFPL4A GPR179 ASPRV1 AHRR ELMO3 LRRC4B SAXO5 EPHB6 SCAND1 KATNAL2 CSRNP1 ACTC1
COL28A1 PDZK1IP1 CAMK1D EVI2B GPR55 RPUSD1 KLF2 MTUS2 LIME1 FAM167A AOC3 NPDC1 OR1F1 STIMATE-MUSTN1 SP6 SHANK1 SELENOV CNGA1 CD79B RHBDF2 FOSB SLC6A16 PDF NCF4 PALM2AKAP2
